Organism: Homo sapiens
Source: Enrichr library Drug Perturbations from GEO
Set type: genes differentially expressed after treatment with a drug or compound
Resource: http://www.ncbi.nlm.nih.gov/geo/

Up-regulated or higher (442):
AAAS, ABHD14B, ABHD15, ACAP3, ACTBP9, ADAMTS19, AEBP1, AGAP4, AGAP9, AGPAT1, AKT1S1, ALDH16A1, ALDH4A1, AMFR, AMH, ANAPC2, ANKRD13C-DT, ANKRD20A11P, ANKRD36C, ANTXR2, AP5Z1, AQP3, ARFIP2, ARGLU1, ARHGAP4,
ARID5A, ARPC4, ARSA, ASB16-AS1, ASF1B, ASXL2, ATF6B, ATG16L2, ATG9A, ATOSA, ATP13A2, ATP5F1D, B3GAT3, B4GALT6, BBS12, BBS5, BIRC3, BMS1P1, BMX, BRAT1, BTG1, BTG2, C9, CABIN1, CAMK1D,
CAMSAP2, CARD8-AS1, CASKIN2, CASP2, CASTOR1, CCDC117, CCDC186, CCDC92, CCR4, CCS, CD226, CD55, CD69, CD8A, CDC42SE1, CDKAL1, CEMIP2, CHIC2, CHKB-CPT1B, CHP1, CHRM3-AS2, CHST7, CHTF18, CIC, CKM,
CLDN15, CLIC2, CLK2, CLPTM1, CLSPN, CORO7, CPT2, CPXM1, CRISPLD1, CRTC2, CRYBG1, CST7, CTNNB1, CTSD, CYP27B1, DBNL, DCAF17, DDX11L2, DDX17, DEXI, DGKA, DGKH, DHRS11, DHX37, DLX2,
DMWD, DNAJB2, DNAJC17, DNAJC3, DTX1, DUSP10, DUSP6, E2F7, EAF1, EEF1AKMT3, EFNB2, EGFL7, ENTPD4, EPB41, ERAL1, ETS1, EVPL, EXO5, FAM110A, FAM222A, FAM3A, FAT1, FBXL15, FBXO46, FCMR,
FKBP5, FLRT3, FRMD6, FTX, FZD6, GABARAPL3, GATA3, GBF1, GBP3, GBP5, GCNA, GGTLC1, GHDC, GMIP, GPAM, GPR18, GPRASP1, GPSM3, GRAMD4, GRAP2, GRINA, GSDME, GUSBP3, H1-2, H1-3,
H1-4, H1-5, H2AC6, H3C11, H3C3, HCFC1R1, HECTD3, HGH1, HINT3, HNRNPH1, HNRNPUL2, HS3ST4, HSD17B7P2, ID2, ID2B, IDUA, IFI44, IGSF8, IKZF2, IL7R, INAVA, INCENP, IPO13, IRF2, IRF9,
ISG20, ITGA6, KATNAL1, KCNJ14, KCNK6, KCTD6, KDELR1, KIF21B, KIF28P, KIFC2, KIR2DS5, KIR3DL3, KLF13, KLHL24, KLHL6, LDB1, LEF1, LENG8, LIMD2, LINC00339, LINC00494, LINC00537, LINC00648, LIX1L, LOC100128288,
LOC100130911, LOC100134822, LOC100190986, LOC100505584, LOC100505650, LOC100506047, LOC100506395, LOC100506501, LOC100506661, LOC100506831, LOC100506992, LOC100507153, LOC102723701, LOC155060, LOC284219, LOC374443, LOC400464, LOC441124, LOC729088, LOC729839, LRRC45, LRRN1, LY6G5B, LY6G5C, LY96,
MACROD2, MALAT1, MAP1S, MAP3K11, MATCAP1, MATCAP2, MBD3, MED18, MGC12488, MGC70870, MICAL1, MIEF2, MOCS3, MT1E, MT1F, MT1G, MT1H, MT1HL1, MT1X, MT2A, MTA1, MTA2, MYO1B, MYPOP, NAGPA,
NCEH1, NCKAP1L, NCOA5, NEAT1, NELFB, NEURL4, NFIL3, NFKBIA, NMT2, NPIPB3, NPIPB5, NR3C1, NUCB1, OSR2, P2RY11, PARP12, PCAT18, PCNX3, PCYOX1L, PEX6, PFKFB2, PGBD1, PGGHG, PIK3IP1, PILRB,
PITPNM1, PJVK, PLA2G15, PLA2G6, PLEC, PLEKHA2, PLEKHG1, PNPLA6, POGLUT2, POMZP3, PPM1M, PPP1R9B, PRAG1, PRICKLE3, PRO1082, PRR22, PRR5, PSMA8, PSMD6-AS2, PTK2B, PWAR5, RAB5B, RAD51D, RAD9A, RASAL3,
RAVER1, RBM38, RBM42, RCSD1, RECQL4, REEP3, RELB, RETREG3, RGL2, RGPD2, RGS1, RHBDD3, RHOU, RIPOR2, RNF125, RNF26, RPA4, RPAP1, RSAD2, RUNX2, RUSF1, SAC3D1, SAMD1, SCAMP4, SCG2,
SF3A2, SH2D2A, SHISA7, SLA, SLC26A6, SLC27A4, SLC30A1, SLC61A1, SLC7A11, SLC9A8, SLFN12, SLFN5, SMAP2, SMG1P1, SMIM3, SMURF2, SNHG11, SNRPB2, SOCS1, SORBS3, SPAG1, SPDYE1, SPPL2B, SPRY4-IT1, SRGN,
ST3GAL6, ST6GALNAC1, STARD3, STAT4, STIM1, STIMATE, STK11IP, STK17B, STK33, STK36, STRN3, STRN4, STYX, SUPT5H, SWI5, TAF8, TAMALIN, TAPBP, TBC1D10B, TBC1D10C, TBC1D19, TCF7, TEP1, TFPI, THEM6,
TIGD3, TLNRD1, TLR9, TMEM200B, TMEM250, TNFSF8, TNXB, TP53, TP53INP2, TRAF4, TRAM2, TRIM39, TRIM68, TRPC5OS, TSC2, TSC22D3, TSHZ3, TTC7A, TTYH3, TXNIP, TYK2, UBASH3B, UBE2M, UBXN11, ULK1,
ULK3, USF1, USF2, USP20, USP35, VASP, VEGFB, VPS37B, WASH2P, WASH3P, WASH7P, WBP1, WBP1L, WDR24, WFS1, XAB2, XRCC3, YOD1, YTHDF3, ZBED6, ZBTB48, ZBTB6, ZC3H11A, ZFP36L2, ZFP41,
ZFY, ZKSCAN8, ZNF100, ZNF225, ZNF30, ZNF324, ZNF37A, ZNF460, ZNF501, ZNF510, ZNF580, ZNF628, ZNF641, ZNF791, ZNF850, ZP3, ZSCAN26

Down-regulated or lower (158):
PSMA7 LGALS1 FMC1 TMA16 FAM78A ZFP82 KRTAP4-8 SDHAF1 NOG GSTA3 VAC14-AS1 PFDN2 LOC100507455 ELOVL4 FNIP1 WDR46 VRTN SERTAD2 THEMIS POLG SLC16A9 USP54 NRN1 LOC100507636 IFTAP
PAX9 C17orf58 STARD8 LOC100508591 CCL17 HCG26 FGD5 LYAR YRDC SLC2A3 UMODL1 RAG2 SGMS1 NUDT11 CHRNA5 NUBP1 FAM216A LGMN LOC729887 ANKRD35 UQCC6 CCR7 DOCK7 RYBP TMEFF1
RLF LOC100133660 CARMIL3 USP10 LOC652276 LOC100288507 SLC2A14 DHODH BIRC7 VHRT FOXO4 HAB1 LOC91450 TBC1D8 CD300A BEX3 BHLHE40 LOC100287807 POP1 VWCE RPGR CLK3 CBFA2T3 OTX1 HK2
SAMTOR ALDOC LOC100506728 OTUD6B-AS1 RPS4XP6 SNHG3 MXI1 CENPE EIF2B3 GEMIN5 PROCR PAM H4C3 ANKRD37 MAP3K21 SLC39A6 FAM174A CEP72 SLC2A1 ADGRD2 BNIP3 KDM5B UTP14A EFNA3 RTL5
LHFPL2 ZNF654 VEGFA LOC729680 MCM3AP-AS1 ADM NOPCHAP1 GTF2E1 MED27 PTPRK IFFO2 GADD45B PLD6 SBK1 GAS6-AS1 ABCG1 CRLF1 LOC254896 CEP20 ADIPOQ MINDY3 LILRA6 BATF3 UBE2F LPAR4
DDC SMO MGC16384 KCNIP2-AS1 NDRG1 PRSS36 CA9 C17orf67 FAM223B CABLES1 YBX1P2 ENDOD1 GPR146 SMN2 CDC23 LOC100505500 KIF9-AS1 CKAP2L RNF169 RPL7AP9 PFKFB3 MIR210HG INSIG2 PLK1 UVRAG
LOC100505730 MAFB PAK1IP1 SLC39A10 LOC153684 CDR2 ARG2 LOC100506585

Gene set: dexamethasone DB01234 human GSE22152 sample 2488
Study: GSE22152
